# CPC008 A375 6H-ncgc00184716-01-10.0

Organism: Homo sapiens
Source: Enrichr library LINCS L1000 Chem Pert
Set type: genes differentially expressed after treatment with a drug or compound
Resource: https://clue.io/

Up-regulated or higher (36):
ARHGAP19, ATP6V0C, AURKA, B4GALT1, BRD3OS, CACNG5, CCHCR1, CCNC, CELA2B, CEP104, CHML, CMAS, CYTH2, DECR2, DYNC1LI2, FOXC2, HSPH1, HTR3A, ITGA2, KRIT1, MARS1, MIIP, MSX1, NEU2, NOP14-AS1,
NPEPL1, NR3C1, PAIP1, RAB3GAP1, RAD50, REEP4, RPA1, RREB1, STX1A, XK, ZNF91

Down-regulated or lower (27):
CRB1, DLG5, IL1B, ARHGAP25, ATXN10, DR1, CEP85, CDC6, NTRK2, TES, ABHD17A, H2BC8, TRIB1, CYLD, GRIN1, BAX, BAMBI, FGFR3, ADAM23, DOCK6, ADCYAP1, GATA4, CALM1, CORO1A, TP53BP2,
SRSF11, C19orf53
